Organism: Homo sapiens
Source: Harmonizome dataset LINCS L1000 CMAP Signatures of Differentially Expressed Genes for Small Molecules
Set type: small molecule perturbation
Association: gene-small molecule associations by differential expression of gene following small molecule perturbation
Measurement: gene expression by L1000 assay

Increased expression (42):
KRT23 SYNGR3 CXCL12 CDKN2A NOS3 RGCC 1060P11.3 TXNIP HS2ST1 CXCR4 PEG3 CDKN1B CA12 GPX3 AKR1C2 OXTR TFF3 PIK3C2B KRT7 MAN1A1 LBP TIMP3 SELL PLAGL1 MGP
RARRES1 ENPP1 AKR1C1 DHRS2 PDE1A CLU F13A1 CD48 PTN GSTM3 SKAP2 FMO2 RAP1GAP SLC2A10 OPN3 TSC22D3 CRYAB

Decreased expression (26):
- ACTN1 (actinin alpha 1)
- AXL (AXL receptor tyrosine kinase)
- CASP10 (caspase 10)
- CD24 (CD24 molecule)
- CDC42EP3 (CDC42 effector protein 3)
- CHGB (chromogranin B)
- COL4A6 (collagen type IV alpha 6 chain)
- CTBP2 (C-terminal binding protein 2)
- CXCL13 (C-X-C motif chemokine ligand 13)
- DPYSL3 (dihydropyrimidinase like 3)
- ESR1 (estrogen receptor 1)
- FBXO21 (F-box protein 21)
- GLIPR1 (GLI pathogenesis related 1)
- GNA15 (G protein subunit alpha 15)
- GNAQ (G protein subunit alpha q)
- GOLM1 (golgi membrane protein 1)
- GSPT2 (G1 to S phase transition 2)
- HLA-DQA1 (major histocompatibility complex, class II, DQ alpha 1)
- IGFBP2 (insulin like growth factor binding protein 2)
- KCTD12 (potassium channel tetramerization domain containing 12)
- MAFF (MAF bZIP transcription factor F)
- NXN (nucleoredoxin)
- SDC4 (syndecan 4)
- SLC25A46 (solute carrier family 25 member 46)
- TGFBI (transforming growth factor beta induced)
- ZDHHC6 (zDHHC palmitoyltransferase 6)

Gene set: BRD-K04833372_GSK-1904529A_HME1_3_h_0.04_um
